Crizotinib
Homo sapiens, Enrichr library Proteomics Drug Atlas 2023

Set type: proteins whose abundance changes after treatment with a compound
Resource: https://www.nature.com/articles/s41587-022-01539-0

Up-regulated or higher (146):
- COL14A1 (collagen type XIV alpha 1 chain)
- TDG (thymine DNA glycosylase)
- CD2BP2 (CD2 cytoplasmic tail binding protein 2)
- PIP (prolactin induced protein)
- BLOC1S2 (biogenesis of lysosomal organelles complex 1 subunit 2)
- CHP1 (calcineurin like EF-hand protein 1)
- RNF13 (ring finger protein 13)
- CCS (copper chaperone for superoxide dismutase)
- NQO2 (N-ribosyldihydronicotinamide:quinone dehydrogenase 2)
- TPM3 (tropomyosin 3)
- BAG3 (BAG cochaperone 3)
- DUSP6 (dual specificity phosphatase 6)
- HPCAL4 (hippocalcin like 4)
- STMN1 (stathmin 1)
- PER2 (period circadian regulator 2)
- ADGRE2 (adhesion G protein-coupled receptor E2)
- PLK2 (polo like kinase 2)
- ACY1 (aminoacylase 1)
- RINL (Ras and Rab interactor like)
- CDKN1B (cyclin dependent kinase inhibitor 1B)
- JUN (Jun proto-oncogene, AP-1 transcription factor subunit)
- UBE2G1 (ubiquitin conjugating enzyme E2 G1)
- RABIF (RAB interacting factor)
- STMN2 (stathmin 2)
- NAA38 (N-alpha-acetyltransferase 38, NatC auxiliary subunit)
- NAXE (NAD(P)HX epimerase)
- RTRAF (RNA transcription, translation and transport factor)
- TYMP (thymidine phosphorylase)
- CSTF2T (cleavage stimulation factor subunit 2 tau variant)
- PHLDA3 (pleckstrin homology like domain family A member 3)
- TFG (trafficking from ER to golgi regulator)
- SLC35E1 (solute carrier family 35 member E1)
- MDP1 (magnesium dependent phosphatase 1)
- ZYX (zyxin)
- RNF14 (ring finger protein 14)
- CALM2 (calmodulin 2)
- PPP1R2 (protein phosphatase 1 regulatory inhibitor subunit 2)
- TBCEL (tubulin folding cofactor E like)
- UBE2N (ubiquitin conjugating enzyme E2 N)
- TP53I3 (tumor protein p53 inducible protein 3)
- PBDC1 (polysaccharide biosynthesis domain containing 1)
- RNF220 (ring finger protein 220)
- SYTL1 (synaptotagmin like 1)
- DNLZ (DNL-type zinc finger)
- DDT (D-dopachrome tautomerase)
- PAFAH1B2 (platelet activating factor acetylhydrolase 1b catalytic subunit 2)
- SH3BGRL (SH3 domain binding glutamate rich protein like)
- TANK (TRAF family member associated NFKB activator)
- ZMAT3 (zinc finger matrin-type 3)
- ISCA2 (iron-sulfur cluster assembly 2)
- PGLS (6-phosphogluconolactonase)
- USP19 (ubiquitin specific peptidase 19)
- COQ8A (coenzyme Q8A)
- ADAMTS7 (ADAM metallopeptidase with thrombospondin type 1 motif 7)
- PSAP (prosaposin)
- TIMCC (TIM double twin CX3C motif chaperone)
- HEBP2 (heme binding protein 2)
- RERE (arginine-glutamic acid dipeptide repeats)
- GALNT5 (polypeptide N-acetylgalactosaminyltransferase 5)
- CRIPT (CXXC repeat containing interactor of PDZ3 domain)
- TMEM14C (transmembrane protein 14C)
- MED8 (mediator complex subunit 8)
- NDUFS8 (NADH:ubiquinone oxidoreductase core subunit S8)
- PDCD6 (programmed cell death 6)
- ATXN3 (ataxin 3)
- CNBP (CCHC-type zinc finger nucleic acid binding protein)
- APOO (apolipoprotein O)
- PDCD4 (programmed cell death 4)
- BLOC1S3 (biogenesis of lysosomal organelles complex 1 subunit 3)
- TXN (thioredoxin)
- AAMDC (adipogenesis associated Mth938 domain containing)
- FASTK (Fas activated serine/threonine kinase)
- TXN2 (thioredoxin 2)
- PAQR7 (progestin and adipoQ receptor family member 7)
- TPM4 (tropomyosin 4)
- MT1X (metallothionein 1X)
- LZIC (leucine zipper and CTNNBIP1 domain containing)
- NUTF2 (nuclear transport factor 2)
- SPIRE2 (spire type actin nucleation factor 2)
- SEMG2 (semenogelin 2)
- DDAH2 (DDAH family member 2, ADMA-independent)
- CEPT1 (choline/ethanolamine phosphotransferase 1)
- TSSC4 (tumor suppressing subtransferable candidate 4)
- GDF15 (growth differentiation factor 15)
- NUDT1 (nudix hydrolase 1)
- DDTL (D-dopachrome tautomerase like)
- CCDC9B (coiled-coil domain containing 9B)
- MT2A (metallothionein 2A)
- TP53 (tumor protein p53)
- ATG3 (autophagy related 3)
- ATXN1L (ataxin 1 like)
- TPM2 (tropomyosin 2)
- CDC42EP2 (CDC42 effector protein 2)
- REPIN1 (replication initiator 1)
- PPP1R14B (protein phosphatase 1 regulatory inhibitor subunit 14B)
- CHURC1 (churchill domain containing 1)
- SOD1 (superoxide dismutase 1)
- RBCK1 (RANBP2-type and C3HC4-type zinc finger containing 1)
- MT1E (metallothionein 1E)
- MYO3A (myosin IIIA)
- TPP1 (tripeptidyl peptidase 1)
- F13A1 (coagulation factor XIII A chain)
- NDUFV2 (NADH:ubiquinone oxidoreductase core subunit V2)
- LGALS1 (galectin 1)
- ZNF536 (zinc finger protein 536)
- UBAP1 (ubiquitin associated protein 1)
- RNASE4 (ribonuclease A family member 4)
- PUDP (pseudouridine 5'-phosphatase)
- PNPO (pyridoxamine 5'-phosphate oxidase)
- MAP3K1 (mitogen-activated protein kinase kinase kinase 1)
- CALB2 (calbindin 2)
- LTBP3 (latent transforming growth factor beta binding protein 3)
- CDKN1A (cyclin dependent kinase inhibitor 1A)
- MSRB2 (methionine sulfoxide reductase B2)
- CRELD2 (CRELD disulfide isomerase 2)
- CRTC3 (CREB regulated transcription coactivator 3)
- S100A14 (S100 calcium binding protein A14)
- EPS15L1 (epidermal growth factor receptor pathway substrate 15 like 1)
- SS18L1 (SS18L1 subunit of BAF chromatin remodeling complex)
- IKBKG (inhibitor of nuclear factor kappa B kinase regulatory subunit gamma)
- COX5B (cytochrome c oxidase subunit 5B)
- PXN (paxillin)
- GM2A (ganglioside GM2 activator)
- GMFB (glia maturation factor beta)
- DEPTOR (DEP domain containing MTOR interacting protein)
- MDM2 (MDM2 proto-oncogene)
- VSNL1 (visinin like 1)
- RNF126 (ring finger protein 126)
- CDS1 (CDP-diacylglycerol synthase 1)
- PDCD7 (programmed cell death 7)
- BANF1 (barrier to autointegration nuclear assembly factor 1)
- UBE2NL (ubiquitin conjugating enzyme E2 N like (gene/pseudogene))
- OSTF1 (osteoclast stimulating factor 1)
- ELP5 (elongator acetyltransferase complex subunit 5)
- DAP (death associated protein)
- NDUFS6 (NADH:ubiquinone oxidoreductase subunit S6)
- CCND1 (cyclin D1)
- ZPR1 (ZPR1 zinc finger)
- LYPLA2 (lysophospholipase 2)
- PHPT1 (phosphohistidine phosphatase 1)
- RBL2 (RB transcriptional corepressor like 2)
- PDZD11 (PDZ domain containing 11)
- PPP1R2B (PPP1R2 family member B)
- MED4 (mediator complex subunit 4)
- PSME1 (proteasome activator subunit 1)
- LGALS3 (galectin 3)

Down-regulated or lower (145):
- IFRD1 (interferon related developmental regulator 1)
- ANKRD54 (ankyrin repeat domain 54)
- TRAF2 (TNF receptor associated factor 2)
- PLK1 (polo like kinase 1)
- CASP2 (caspase 2)
- SDC4 (syndecan 4)
- PSAT1 (phosphoserine aminotransferase 1)
- RRM2 (ribonucleotide reductase regulatory subunit M2)
- TK1 (thymidine kinase 1)
- SEMA4D (semaphorin 4D)
- CCNB2 (cyclin B2)
- RGS3 (regulator of G protein signaling 3)
- TIMM13 (translocase of inner mitochondrial membrane 13)
- PTTG1 (PTTG1 regulator of sister chromatid separation, securin)
- CENPM (centromere protein M)
- CTSV (cathepsin V)
- SLC1A4 (solute carrier family 1 member 4)
- LRRC45 (leucine rich repeat containing 45)
- MAGI3 (membrane associated guanylate kinase, WW and PDZ domain containing 3)
- RBL1 (RB transcriptional corepressor like 1)
- DIAPH3 (diaphanous related formin 3)
- ZDHHC23 (zDHHC palmitoyltransferase 23)
- GMPR (guanosine monophosphate reductase)
- AREG (amphiregulin)
- DDX11 (DEAD/H-box helicase 11)
- CD46 (CD46 molecule)
- MND1 (meiotic nuclear divisions 1)
- SLC7A2 (solute carrier family 7 member 2)
- ETV3 (ETS variant transcription factor 3)
- CCNA2 (cyclin A2)
- ORC6 (origin recognition complex subunit 6)
- WDR76 (WD repeat domain 76)
- JPH1 (junctophilin 1)
- CDC20 (cell division cycle 20)
- CASP8AP2 (caspase 8 associated protein 2)
- EGFL7 (EGF like domain multiple 7)
- CCNE2 (cyclin E2)
- XRCC3 (X-ray repair cross complementing 3)
- H1-2 (H1.2 linker histone, cluster member)
- SUV39H1 (SUV39H1 histone lysine methyltransferase)
- ADM (adrenomedullin)
- ESCO2 (establishment of sister chromatid cohesion N-acetyltransferase 2)
- ZNF317 (zinc finger protein 317)
- RPS27A (ribosomal protein S27a)
- PSRC1 (proline and serine rich coiled-coil 1)
- GABARAPL2 (GABA type A receptor associated protein like 2)
- ZNF675 (zinc finger protein 675)
- CD151 (CD151 molecule (Raph blood group))
- CCPG1 (cell cycle progression 1)
- RAD51 (RAD51 recombinase)
- PABPC1 (poly(A) binding protein cytoplasmic 1)
- TTK (TTK protein kinase)
- SNAI1 (snail family transcriptional repressor 1)
- RAP1GAP (RAP1 GTPase activating protein)
- COL2A1 (collagen type II alpha 1 chain)
- TFAP2C (transcription factor AP-2 gamma)
- SKA1 (spindle and kinetochore associated complex subunit 1)
- ZNF367 (zinc finger protein 367)
- DNAH5 (dynein axonemal heavy chain 5)
- BUB1 (BUB1 mitotic checkpoint serine/threonine kinase)
- ANP32A (acidic nuclear phosphoprotein 32 family member A)
- FAM111B (FAM111 trypsin like peptidase B)
- DLG2 (discs large MAGUK scaffold protein 2)
- PRXL2C (peroxiredoxin like 2C)
- CDKN3 (cyclin dependent kinase inhibitor 3)
- TYRO3 (TYRO3 protein tyrosine kinase)
- CNTLN (centlein)
- LYSMD1 (LysM domain containing 1)
- HELLS (helicase, lymphoid specific)
- DAG1 (dystroglycan 1)
- RAD18 (RAD18 E3 ubiquitin protein ligase)
- CCAR2 (cell cycle and apoptosis regulator 2)
- MCM10 (minichromosome maintenance 10 replication initiation factor)
- SASS6 (SAS-6 centriolar assembly protein)
- DIXDC1 (DIX domain containing 1)
- EEF1A1 (eukaryotic translation elongation factor 1 alpha 1)
- CDC25B (cell division cycle 25B)
- RHOC (ras homolog family member C)
- APEX2 (apurinic/apyrimidinic endodeoxyribonuclease 2)
- ATP6V1F (ATPase H+ transporting V1 subunit F)
- SDC1 (syndecan 1)
- SNRPF (small nuclear ribonucleoprotein polypeptide F)
- PRC1 (protein regulator of cytokinesis 1)
- HSPA8 (heat shock protein family A (Hsp70) member 8)
- LTBR (lymphotoxin beta receptor)
- ITGB3BP (integrin subunit beta 3 binding protein)
- FICD (FIC domain protein adenylyltransferase)
- MCM8 (minichromosome maintenance 8 homologous recombination repair factor)
- FOXM1 (forkhead box M1)
- CLSPN (claspin)
- ANTXR1 (ANTXR cell adhesion molecule 1)
- UBL5 (ubiquitin like 5)
- CDC6 (cell division cycle 6)
- NIBAN1 (niban apoptosis regulator 1)
- RCE1 (Ras converting CAAX endopeptidase 1)
- KIF2C (kinesin family member 2C)
- AP1S1 (adaptor related protein complex 1 subunit sigma 1)
- ARHGEF39 (Rho guanine nucleotide exchange factor 39)
- RETREG1 (reticulophagy regulator 1)
- EXO1 (exonuclease 1)
- JOSD1 (Josephin domain containing 1)
- KLHL18 (kelch like family member 18)
- MACROD1 (mono-ADP ribosylhydrolase 1)
- MTMR4 (myotubularin related protein 4)
- DCBLD2 (discoidin, CUB and LCCL domain containing 2)
- FGA (fibrinogen alpha chain)
- ARL6IP1 (ARL6 interacting reticulophagy regulator 1)
- PHF13 (PHD finger protein 13)
- NFIA (nuclear factor I A)
- ZNRF1 (zinc and ring finger 1)
- MYBL2 (MYB proto-oncogene like 2)
- GNB1 (G protein subunit beta 1)
- RUNDC1 (RUN domain containing 1)
- DCAF5 (DDB1 and CUL4 associated factor 5)
- FANCE (FA complementation group E)
- MTFR2 (mitochondrial fission regulator 2)
- CHRNA5 (cholinergic receptor nicotinic alpha 5 subunit)
- LRP12 (LDL receptor related protein 12)
- PCLAF (PCNA clamp associated factor)
- LRIG3 (leucine rich repeats and immunoglobulin like domains 3)
- CEBPB (CCAAT enhancer binding protein beta)
- AEN (apoptosis enhancing nuclease)
- NADK (NAD kinase)
- STC2 (stanniocalcin 2)
- DNA2 (DNA replication helicase/nuclease 2)
- SLBP (stem-loop histone mRNA binding protein)
- S100A11 (S100 calcium binding protein A11)
- UBXN2B (UBX domain protein 2B)
- CCDC77 (coiled-coil domain containing 77)
- RMND5B (required for meiotic nuclear division 5 homolog B)
- MAD2L1 (mitotic arrest deficient 2 like 1)
- STIL (STIL centriolar assembly protein)
- NET1 (neuroepithelial cell transforming 1)
- SP140 (SP140 nuclear body protein)
- EREG (epiregulin)
- ATAD2 (ATPase family AAA domain containing 2)
- FBXO5 (F-box protein 5)
- DEPDC1B (DEP domain containing 1B)
- USP37 (ubiquitin specific peptidase 37)
- UHRF1 (ubiquitin like with PHD and ring finger domains 1)
- SCARA3 (scavenger receptor class A member 3)
- SRSF3 (serine and arginine rich splicing factor 3)
- G2E3 (G2/M-phase specific E3 ubiquitin protein ligase)
- DTL (denticleless E3 ubiquitin protein ligase adapter)
- COL1A1 (collagen type I alpha 1 chain)
